Organism: Homo sapiens
Source: CM4AI KOLF21J CRISPRi Gene Perturbation Atlas, Harmonizome

Up-regulated genes (228):
ABCA10 ABCB1 ABCC11 ACKR1 ADGRE3 ADRB2 ALDH8A1 ALLC ALOX15 AMN ANKRD61 AOPEP ARGFX ARHGAP36 ATAD5 AVP BLOC1S3 BLTP2 BMP3 C12orf43 C17orf113 C1QL2 C5AR2 C9 CACNA1I
CACNG3 CASP4 CBX7 CCDC177 CCNI2 CCR6 CD19 CD300LF CD302 CD3E CD80 CD86 CDKN2A CEBPA CERS3 CFAP119 CFAP61 CHRD CIMAP1D CLEC12A COX6A2 CPO CRHBP CRYBA4 CSMD3
CYP27B1 CYS1 DAND5 DCST1 DIDO1 DLL4 DNAH12 DNASE1L2 DRD3 DSC1 DUOXA1 DUSP26 ECM1 EDN3 EDRF1 EFCAB12 EFCAB9 EFNB2 EHF ENTPD6 ERVV-2 EVI2A F2RL2 FAM120A FAM133A
FAM163A FAM193A FAM9B FGF20 FYB2 GABBR2 GABRR3 GFRA3 GINS2 GJC2 GLIPR1L2 GNG13 GNLY GPRC5A GREP1 GSDMA GTPBP1 H3C4 HGD HMGCLL1 HSD17B13 IGSF22 IL17D IL18R1 IRAG2
IRX4 ISL1 ITPKA IZUMO3 JAML KCNA3 KIF2A KLHL35 KLK6 KRTAP10-5 KRTAP5-10 LAIR1 LANCL3 LDLRAD2 LIMS3 LMBRD1 LMNTD1 LPL LRG1 LRRC10B LRRC61 LRRCC1 LRRK2 LTBP2 LYVE1
MAB21L1 MAGIX MAP3K19 MAS1 MEOX1 MESP1 MFAP4 MKNK1 MKRN2OS MRC1 MRC2 MSC MYH13 NADK NDUFB8 NEUROG3 NHERF2 NKX2-5 NLRP10 NLRP14 NPIPB7 NTRK1 NXPH4 ODAD1 OPRM1
PCDH8 PCDHB12 PCDHGA7 PCDHGB1 PCDHGB2 PCDHGC5 PDE3A PDE6G PDE7B PGA5 PGR PITX2 PKD2L1 PLEKHG7 PNPLA1 PRICKLE4 PSG9 PTCRA PTGER4 PTGS1 PYCR1 RAB7B RAG1 RAI2 RAMP3
RASSF6 RBPJL RDH8 RHEX RLN3 RNASE6 RNF207 RSAD2 RSPH14 RTL9 SAG SDC4 SDR39U1 SH3TC2 SKOR2 SLC22A2 SLC25A2 SLC45A1 SLC45A4 SLC5A3 SLC6A2 SMIM45 SMPD1 SND1 SOAT2
SRGN ST6GALNAC2 STARD6 SYSRN TEX53 TFEB THEM5 TLR7 TMEM184A TMEM229B TMEM267 TMEM95 TMIGD3 TNN TNS2 TOMM20L TP73 TPPP2 TULP2 VCX3A VN1R1 WWC3 XIRP2 ZIM2 ZNF148
ZNF366 ZNF474 ZNF804A

Silenced gene: BUB1B
